Gene set: NDUFS1
Species: Homo sapiens
Database: Enrichr library LINCS L1000 CRISPR KO Consensus Sigs
Set type: genes differentially expressed after knockdown, knockout, mutation or overexpression of the named gene
Resource: https://maayanlab.cloud/sigcom-lincs/#/Download

Up-regulated or higher (243):
TTN, NID1, FBN1, GSTZ1, FSCN1, NUSAP1, NRIP1, INHBA, COL6A1, RBP4, LAMA4, ADAM12, CXCL2, NFE2L1, BAMBI, HSPA1A, MN1, MYBPC1, UCHL1, KRT15, SCGB2A1, GSTM3, SRGN, STC2, PDGFRL,
GPRC5A, RRAGD, GAS1, PXDN, CIAPIN1, CTSK, DCN, MMD, ABLIM1, TFPI2, LPL, MYO5C, MYL1, UROS, DOCK4, PHYH, AREG, ZNF423, G0S2, RYR1, FABP4, ZNF331, PLIN2, SFRP4, SNX11,
GBP2, CXCL6, RHOF, CA3, SPRR3, STN1, SERPINB1, VAMP8, IGFBP6, AK1, MMP2, VPS72, FKBP1B, PAPSS2, TNNI2, IFI44L, JAM3, CCN5, PLA2G2A, HSPA2, ABCA8, RDX, S100P, POPDC3, MCTP1,
KDELR3, COQ8A, CCDC92, DLD, GPX7, PRDX2, DMAC2L, PLLP, PTGIS, GULP1, CIDEC, ZNF185, ECM2, MYL2, MEOX2, AKR1C2, KLF2, PTX3, RGCC, CSTA, CXCL8, THBD, ACOT9, OGN, BCAR3,
HPRT1, RAC2, EFEMP1, CDKN1C, CD36, CDCA4, TFPI, SLC2A3, CD40, TSC22D2, PLAAT3, ARFIP2, ADGRL2, TNNT1, IL1RN, NRP1, FHL1, ADAMTS5, LMO2, KRT14, NDRG4, COX7A1, TUBB6, AHR, KRT16,
ZFHX4, CLGN, COX7A2L, ATF3, PLEKHM1, MBNL2, PPARG, IL1B, LIMCH1, LYPD3, XPNPEP1, ADIPOQ, RGS2, DUSP1, S100A2, ISYNA1, PPIC, DPYD, ATP2A1, PENK, GOLM1, SERPINB5, TMEM230, SLIT2, RAB4A,
COQ9, ARPP19, ITGBL1, ADIRF, SERF2, CILP, RNPS1, TUBA1A, CYB5A, MDK, SERPINB6, ITGB4, IFI27, TMEM165, PFKM, TAC1, TOM1L1, LEPR, MAFF, SUPV3L1, CDH11, RTN2, RGS4, PLIN3, CIAO3,
GNG11, ANPEP, AKAP12, EMCN, ENO3, TNNI1, TIMP3, CKM, SST, ZFP36, UROD, ANK2, CA2, FXYD3, CASP4, SIK1, LPAR1, ZNF586, FADS3, CLEC3B, LMCD1, IARS2, S100A8, NR4A2, ALDH1A3,
CD52, COCH, OXA1L, OLFML2B, MME, PEG3, TGFBR3, SCGB1D2, CAV2, LOX, F2RL1, CSRP3, SGCE, HBEGF, MEIS2, MFAP2, CXCL12, ADI1, HMBS, DEPP1, ARHGEF4, RTL8C, PNMA1, PLIN1, TPM3,
NARF, PCOLCE2, LRRC17, UBE2E3, KLHL41, S100A9, PRKAR2B, MYL6B, SPON1, MFAP4, XPO7, ANXA3, CFD, TNNC1, SCGB2A2, BST2, DCUN1D4, SH3BGR

Down-regulated or lower (245):
A2M, ADA2, ADAM28, ADCY1, AGPAT5, AOC1, APMAP, ARHGEF10L, ARID4B, ASAH1, ASCL1, ASF1A, ASMTL, ATP10B, ATP2A3, B3GAT1, BEX1, BHLHE41, BLNK, CACNB2, CADM1, CAPG, CASP10, CASP2, CBX5,
CCL20, CCNA2, CCNB1, CCP110, CCR2, CDH1, CDH2, CEACAM1, CEACAM5, CEACAM7, CEBPA, CEP55, CERS6, CFB, CHN2, CHST1, CLCA1, CLDN3, CNN1, CNR1, COL4A5, CORO1A, CREB3L2, CRIP1, CSGALNACT1,
CTSH, CXADR, CXCR4, CYBB, CYFIP2, CYP2J2, DBI, DCPH1, DDX3Y, DDX42, DEFA5, DHRS2, DNAJB2, DPYSL3, DUOX2, EIF1AY, ENPP1, ERAP2, ESR1, ESRP1, EXPH5, EXT2, FABP1, FABP7, FCGBP,
FEM1B, FRZB, GCLC, GCNT1, GGT1, GM2A, GNA14, GNAQ, GPA33, GPER1, GPM6A, GRAMD4, GRIA2, HDAC9, HSD17B6, HSP90B1, ID2, IGFBP2, IGFBP5, IGSF1, IKBKE, ING3, INPP4A, INSR, IPO13,
IQGAP2, ITK, ITM2A, KANK1, KCND3, KCNJ16, KCNMB1, KCTD14, KCTD5, KDM5D, KIF5B, KIT, LBH, LCN2, LDLRAD4, LEF1, LEFTY1, LGR5, LIPG, LMNB1, LMO3, LMO4, LPAR6, LRP2, LRP4,
LRP8, LYN, MAD2L1, MAFB, MATN2, MCCC2, MCF2L, MFHAS1, MGP, MLEC, MMP12, MMP7, MRPS30, MS4A1, MTDH, NAV2, NCOA2, NEDD9, NEO1, NFKBIE, NHERF1, NLGN4Y, NOX1, NPY1R, NTS,
NUDT11, OLFM1, OLFM4, P2RX5, P2RY13, PARM1, PCSK1, PDE9A, PDGFA, PDIA3, PDZD8, PER2, PFKP, PID1, PIGR, PIN1, PLCB4, PPFIBP2, PRKCSH, PRR7, PRUNE2, PTCH1, PTGER2, PTN, PTPRK,
PTPRN2, PWP1, QPRT, RAB11FIP2, RAD23B, RAMP1, RB1, RCBTB2, REEP5, REG1A, REG3A, RERE, RGS5, RMND5A, RNASE6, RNF128, RNF43, RPS4Y1, RRBP1, RRS1, RUBCNL, SALL2, SAMD4A, SATB2, SCD5,
SCG3, SCN3A, SDC3, SELENBP1, SELENOP, SERPINA1, SH3BP4, SHMT2, SLC25A46, SLC27A2, SLC30A1, SLC39A14, SLC7A1, SLC7A5, SNAP25, SOCS1, SORD, SORL1, STC1, STK26, STUB1, SYBU, SYNE2, TBXA2R, TCN1,
TENM1, TENT5A, TFF3, TG, TGFBI, TGOLN2, TMEM131, TMEM158, TMEM176A, TMEM176B, TMT1A, TNFSF10, TSC22D1, TSHR, TSPAN7, TUBA4A, USP9Y, WAC, WFDC1, XYLT1
